# BRD-U64289953_-666_MCF7_6.0_h_10.0_um

Organism: Homo sapiens
Source: Harmonizome dataset LINCS L1000 CMAP Signatures of Differentially Expressed Genes for Small Molecules
Set type: small molecule perturbation
Association: gene-small molecule associations by differential expression of gene following small molecule perturbation
Measurement: gene expression by L1000 assay

Increased expression (31):
1060P11.3, ADO, AHSG, ALDOC, CADM1, CASP2, CEMIP, CLU, DNAJC6, ETV5, FST, H2BC12L, H2BC21, HMGCR, HMOX1, INSIG1, IRS2, JAG1, LGR5, LPIN1, MYO1B, NT5E, RGS2, RPS4Y1, RPS6KA2,
RUBCNL, SERPINE2, TBX3, TIPARP, TXNIP, TXNRD1

Decreased expression (20):
- IFRD2 (interferon related developmental regulator 2)
- PON2 (paraoxonase 2)
- H4C3 (H4 clustered histone 3)
- HPGD (15-hydroxyprostaglandin dehydrogenase)
- NME4 (NME/NM23 nucleoside diphosphate kinase 4)
- SLC6A14 (solute carrier family 6 member 14)
- FBP1 (fructose-bisphosphatase 1)
- PUF60 (poly(U) binding splicing factor 60)
- B3GNT1
- RGS5 (regulator of G protein signaling 5)
- CTSH (cathepsin H)
- CA12 (carbonic anhydrase 12)
- GUCY1A1 (guanylate cyclase 1 soluble subunit alpha 1)
- ENPEP (glutamyl aminopeptidase)
- CYB561 (cytochrome b561)
- GALNT6 (polypeptide N-acetylgalactosaminyltransferase 6)
- METTL9 (methyltransferase 9, His-X-His N1(pi)-histidine)
- TFPI (tissue factor pathway inhibitor)
- NETO2 (neuropilin and tolloid like 2)
- SPDEF (SAM pointed domain containing ETS transcription factor)
